# solasodine

Organism: Homo sapiens
Source: DSigDB
Evidence: expression signature from Connectivity Map microarrays

Down in PC3 cells (2):
- LINC00273 (long independently transcribed non-coding RNA 273)
- MET (MET proto-oncogene, receptor tyrosine kinase)

Up in PC3 cells (1):
YWHAE
